# VX-745

Organism: Homo sapiens
Source: Enrichr library LINCS L1000 Chem Pert Consensus Sigs
Set type: genes differentially expressed after treatment with a drug or compound
Resource: https://maayanlab.cloud/sigcom-lincs/#/Download

Up-regulated or higher (248):
ABLIM1, CD59, FSTL1, MARCKS, MAOB, KIT, LYRM4, RIPK4, CLDN8, ANXA6, FBLN5, PIPOX, AKT3, CALD1, ARHGAP15, BANF1, CBR3, NUSAP1, PLN, KCTD12, NUP43, SPAG16, SERPINB6, PSIP1, PLGRKT,
CRELD2, PODXL, MXRA7, MCM6, PLAAT4, BRCA1, COL1A2, NQO2, CKB, PTGER4, MAP7, PTTG1, BHLHE41, FERMT1, CX3CR1, WWTR1, ANXA1, MCM5, PALLD, KRT7, GNG11, GINS2, PLAAT3, PRKD3, C7,
CAV2, KRT18, IGFBP6, PRIM1, TMEM14A, CAPG, KRT1, CNTN1, SPINK2, DRC9, CETN2, CCL19, CD44, PAICS, DPYSL2, TACSTD2, PIK3CD, SHTN1, PRKCA, PEX11A, CSE1L, LMNB1, UBE2C, APOBEC3B, NLRP2,
NAGA, IL15, MLF1, MAN1C1, DHTKD1, NUP93, TOP2A, PECR, ITM2A, HLTF, SYNM, SORBS1, IGF2BP3, KLF6, TNFSF10, SORL1, BBOX1, SELPLG, RRM1, CRYBG1, NEBL, TJP2, CXCL12, NDRG2, TMT1A,
RFC4, DPYSL3, EFHD1, MYH11, SOSTDC1, SCGB2A2, TYRP1, CENPF, CXCL14, LDHB, CREBL2, CENPU, ASRGL1, PCNA, RASSF2, TARBP1, DAB2, RANBP1, GLYAT, KCNMB1, ASF1B, AK4, MYCL, ECI2, CBX1,
ARHGAP29, LPP, POT1, TRIM68, RBM47, RBPMS, CDC45, AQP3, LAPTM4B, CCNF, FGFR3, SRPX, PADI2, DPYD, SMS, PIP, S100A10, F2R, CD9, RAB29, MREG, SPARC, BCHE, MGP, CEP55,
TUBB2A, AFP, IKBKE, LSM2, RFC2, FXYD2, SSPN, SMARCA1, SERPINE2, CARHSP1, LIMCH1, HNMT, MICAL2, MCM3, ZWINT, MIS18A, GUCY1A1, KCNJ16, CFH, NR2F2, AKAP12, ENAH, USP1, CCNA2, CAV1,
CFAP298, PARP2, GFAP, DMD, DTL, HSD17B8, DHFR, BHMT, GGCT, DEGS1, LIG1, NMI, KMO, PLSCR4, FCGBP, CSRP1, CLU, AMACR, ADGRG6, DAPK1, ARHGDIB, HAUS4, GINS1, GALNT11, BAD,
UBR7, PTHLH, CHEK2, FGF1, ABCC3, ANXA2, ATP2B4, AMIGO2, CRIP1, GADD45B, TPX2, ADD3, BLM, BIRC5, BATF3, AQP1, NFIB, LY75, CPVL, PCLAF, TMEM223, ACTA2, FAM162A, MAPK13, RNASE6,
HJURP, C3, BPHL, FN1, RPA3, CDK1, MELK, HMGB2, PLK1, FABP7, HOPX, S100A7, MRPS10, SKP1, RNASEH2A, COMMD9, COL4A6, CAST, GATM, NEDD9, IMPA2, AKR1A1, ID4

Down-regulated or lower (234):
ACADVL, ACSL1, ADGRL2, ADIPOR2, AGPAT5, ANKRD12, AOC1, AREG, ARF4, ARG2, ARID4B, ARMCX1, ARNT2, ARPP21, ASNS, ASS1, ASXL2, ATF4, ATP13A1, ATP1B3, AZU1, BEX1, BTBD3, BTG1, CA2,
CAMP, CBLB, CCL20, CCL8, CCNE1, CD177, CD36, CD38, CD40, CD55, CDKN1A, CEACAM5, CEACAM6, CEACAM8, CEBPB, CEMIP, CFTR, CHAC1, CHI3L1, CLCA4, CLGN, CLIC5, COL11A1, CPB1, CTSA,
CTSG, CXCL1, CXCL2, DDIT3, DDX3X, DEFA4, DLC1, DLX2, DLX5, DNAJA3, DNAJB14, DNAJC6, EDEM1, EDN3, EEF1A2, EGFL6, EGR1, EIF1, EIF1B, EIF2AK3, EIF4G3, ELANE, EMC3, EMC7, ENTPD4,
ETS2, FABP4, FBXO11, FNDC3A, FOXO1, FOXO4, FXYD3, G0S2, GCH1, GCNT3, GDF15, GFPT1, GPX7, GREM1, GRIA2, GRN, HAUS3, HBB, HBD, HERPUD1, HK2, HMOX1, HSPA13, HSPA1A, HSPA9,
HSPH1, HYOU1, IFI30, IFRD1, IFRD2, IL6, IRS2, ISG20, KCNK3, KIF5B, KLF5, KRT23, LAMP5, LAP3, LCN2, LEF1, LPCAT4, LRP10, MAEA, MAP4K5, MAPK6, MAPK8IP3, MDM2, MED13, MMP9,
MOSPD1, MPO, MS4A3, MSANTD2, MYH14, MYO1D, NID1, NKAIN1, NNMT, NOTCH1, NPTX2, NR4A2, NTS, NUP58, OLFM4, ORM1, P2RX5, PAFAH1B1, PHACTR2, PI3, PIEZO2, PILRB, PLAC8, PLD3, PLIN2,
PLK2, PLXNA3, PPP1R15A, PRDX2, PRG2, PRSS8, PRTN3, PTPRG, PTS, PTX3, RABGGTB, RAPGEF2, RC3H2, REG1A, REG1B, REG3A, RGCC, RND3, RNF103, RNF6, RPS6KA2, RTN2, RYBP, S100A12, S100A8,
S100A9, S100P, SCARB2, SDC2, SECISBP2L, SEMA3B, SEZ6L2, SIAH2, SIDT2, SLC16A6, SLC19A2, SLC26A2, SLC30A1, SLC35D1, SLC38A1, SLC6A14, SLC6A8, SLC7A1, SLC7A11, SLCO4A1, SNAPC1, SST, STAM, STC2, STK26,
STMN2, SUPV3L1, SV2C, TAC1, TASOR2, TCF4, TENM3, TENT4A, TENT5A, TFF1, TFF3, TFRC, TMEM158, TMEM59, TPP1, TRH, TRIB3, TSPYL2, TWIST1, UGCG, USP6NL, USP7, VCPKMT, VGLL4, WASF1,
XBP1, XYLT1, YME1L1, ZCCHC2, ZMYM2, ZNF331, ZNF468, ZNF804A, ZNF91
